# LJP009 PC3 24H-dasatinib-3.33

Organism: Homo sapiens
Source: Enrichr library LINCS L1000 Chem Pert
Set type: genes differentially expressed after treatment with a drug or compound
Resource: https://clue.io/

Up-regulated or higher (74):
- ABCC3 (ATP binding cassette subfamily C member 3)
- ADGRF5 (adhesion G protein-coupled receptor F5)
- AGR2 (anterior gradient 2, protein disulphide isomerase family member)
- ANGPT1 (angiopoietin 1)
- AQP3 (aquaporin 3 (Gill blood group))
- BACE2 (beta-secretase 2)
- C3 (complement C3)
- C5 (complement C5)
- CARMIL1 (capping protein regulator and myosin 1 linker 1)
- CEACAM5 (CEA cell adhesion molecule 5)
- CEACAM6 (CEA cell adhesion molecule 6)
- CHGB (chromogranin B)
- COLGALT2 (collagen beta(1-O)galactosyltransferase 2)
- CRISPLD2 (cysteine rich secretory protein LCCL domain containing 2)
- CTSH (cathepsin H)
- CXCL5 (C-X-C motif chemokine ligand 5)
- CYP4B1 (cytochrome P450 family 4 subfamily B member 1)
- DHCR24 (24-dehydrocholesterol reductase)
- DNAJC12 (DnaJ heat shock protein family (Hsp40) member C12)
- DUSP4 (dual specificity phosphatase 4)
- DYNLT3 (dynein light chain Tctex-type 3)
- EFNA1 (ephrin A1)
- ELF3 (E74 like ETS transcription factor 3)
- ERBB2 (erb-b2 receptor tyrosine kinase 2)
- ETV1 (ETS variant transcription factor 1)
- FCGBP (Fc gamma binding protein)
- GPX2 (glutathione peroxidase 2)
- GRN (granulin precursor)
- HERC6 (HECT and RLD domain containing E3 ubiquitin protein ligase family member 6)
- HPGD (15-hydroxyprostaglandin dehydrogenase)
- IGFBP2 (insulin like growth factor binding protein 2)
- INSM1 (INSM transcriptional repressor 1)
- ISG15 (ISG15 ubiquitin like modifier)
- KCNMA1 (potassium calcium-activated channel subfamily M alpha 1)
- KRT19 (keratin 19)
- LAMB1 (laminin subunit beta 1)
- LDLR (low density lipoprotein receptor)
- LGALS3BP (galectin 3 binding protein)
- MAP3K5 (mitogen-activated protein kinase kinase kinase 5)
- MLPH (melanophilin)
- MOXD1 (monooxygenase DBH like 1)
- MYO6 (myosin VI)
- NDRG1 (N-myc downstream regulated 1)
- NET1 (neuroepithelial cell transforming 1)
- OAS1 (2'-5'-oligoadenylate synthetase 1)
- OBSL1 (obscurin like cytoskeletal adaptor 1)
- OS9 (OS9 endoplasmic reticulum lectin)
- PCDH9 (protocadherin 9)
- PDLIM1 (PDZ and LIM domain 1)
- PERP (p53 apoptosis effector related to PMP22)
- PGGHG (protein-glucosylgalactosylhydroxylysine glucosidase)
- PRR7 (proline rich 7, synaptic)
- PSCA (prostate stem cell antigen)
- RBPMS (RNA binding protein, mRNA processing factor)
- RET (ret proto-oncogene)
- RGS2 (regulator of G protein signaling 2)
- RHOBTB3 (Rho related BTB domain containing 3)
- SCD5 (stearoyl-CoA desaturase 5)
- SCG2 (secretogranin II)
- SEL1L3 (SEL1L family member 3)
- SLC4A4 (solute carrier family 4 member 4)
- SPRY1 (sprouty RTK signaling antagonist 1)
- SSBP2 (single stranded DNA binding protein 2)
- ST3GAL6 (ST3 beta-galactoside alpha-2,3-sialyltransferase 6)
- STXBP2 (syntaxin binding protein 2)
- TCN1 (transcobalamin 1)
- TESC (tescalcin)
- TFF1 (trefoil factor 1)
- TNFRSF21 (TNF receptor superfamily member 21)
- TNFSF10 (TNF superfamily member 10)
- TSPAN8 (tetraspanin 8)
- TXNIP (thioredoxin interacting protein)
- VNN1 (vanin 1)
- XIST (X inactive specific transcript)

Down-regulated or lower (50):
- APOBEC3B (apolipoprotein B mRNA editing enzyme catalytic subunit 3B)
- ARMCX2 (armadillo repeat containing X-linked 2)
- AXL (AXL receptor tyrosine kinase)
- CCN3 (cellular communication network factor 3)
- CCNB1 (cyclin B1)
- CCNE1 (cyclin E1)
- CCNE2 (cyclin E2)
- CD36 (CD36 molecule (CD36 blood group))
- CDKN3 (cyclin dependent kinase inhibitor 3)
- CENPU (centromere protein U)
- CTNNAL1 (catenin alpha like 1)
- DHRS2 (dehydrogenase/reductase 2)
- DUSP7 (dual specificity phosphatase 7)
- EIF5A (eukaryotic translation initiation factor 5A)
- EMP1 (epithelial membrane protein 1)
- ENPP2 (ectonucleotide pyrophosphatase/phosphodiesterase 2)
- EZH2 (enhancer of zeste 2 polycomb repressive complex 2 subunit)
- FOSL1 (FOS like 1, AP-1 transcription factor subunit)
- GPRC5A (G protein-coupled receptor class C group 5 member A)
- HBB (hemoglobin subunit beta)
- HBD (hemoglobin subunit delta)
- HDGFL3 (HDGF like 3)
- HLA-DPA1 (major histocompatibility complex, class II, DP alpha 1)
- HMOX1 (heme oxygenase 1)
- IGFBP3 (insulin like growth factor binding protein 3)
- IL1R1 (interleukin 1 receptor type 1)
- IL1R2 (interleukin 1 receptor type 2)
- KRT14 (keratin 14)
- MAPKAPK3 (MAPK activated protein kinase 3)
- MBP (myelin basic protein)
- MCL1 (MCL1 apoptosis regulator, BCL2 family member)
- MT1E (metallothionein 1E)
- MYBL1 (MYB proto-oncogene like 1)
- NRIP1 (nuclear receptor interacting protein 1)
- PBK (PDZ binding kinase)
- PEA15 (proliferation and apoptosis adaptor protein 15)
- POLE2 (DNA polymerase epsilon 2, accessory subunit)
- PRKCB (protein kinase C beta)
- PSPH (phosphoserine phosphatase)
- PSTPIP2 (proline-serine-threonine phosphatase interacting protein 2)
- S100A2 (S100 calcium binding protein A2)
- SERPINE2 (serpin family E member 2)
- SMAD3 (SMAD family member 3)
- SNAI2 (snail family transcriptional repressor 2)
- SPON1 (spondin 1)
- STMN1 (stathmin 1)
- TCFL5 (transcription factor like 5)
- TMSB15A (thymosin beta 15A)
- WDR7 (WD repeat domain 7)
- WNT5A (Wnt family member 5A)
